MYB KD HUMAN GSE49286 CREEDSID GENE 1837 DOWN
Homo sapiens, ChEA3 benchmark signatures

Content: genes that go down after a single transcription factor is knocked out, knocked down or overexpressed (GEO study)

Genes (343):
ABCA1, ABCC3, ABTB1, ACTG1, ACTR3, ACTR6, ACVR1, ADM, AGR2, AGR3, AHNAK, ALCAM, ANG, ANKRD1, ANP32AP1, ANXA1, ANXA2, ANXA2P1, ANXA3, ANXA4, AP1S1, APH1A, ARHGEF3, ARL6IP1, ARPC5,
ASS1, ATL3, ATOH8, AUTS2, BACE2, BAIAP2L1, BAMBI, BASP1, BCL6, BLVRB, BPNT1, BROX, CAPN1, CAPRIN2, CCDC28A, CDC26, CDC42EP2, CDC42EP5, CDC42SE1, CDH2, CDX2, CEACAM6, CEMIP, CERT1, CHD5,
CHMP4C, CHMP5, CHURC1, CIB2, CLDN7, CLIP3, COL5A2, CORO1B, COX20, CRABP2, CRIP2, CRIPT, CTBS, CTNNA1, CTSO, CUEDC1, CUX2, CXCL1, CXCL8, CYP1A1, CYP3A5, CYP4F12, DDX17, DDX27, DECR1,
DERA, DHRS3, DNAJC22, DNASE2, DPP4, DUSP1, DUSP5, EAF2, ECT2, EFNB3, EGLN3, EGR1, EIF3A, ELF3, EMP1, ERGIC2, FAM135A, FAM3D, FICD, FOXQ1, FPR3, FRMD3, FXYD3, GABARAPL1, GALNT7,
GDF15, GFPT1, GK5, GLIPR1, GPCPD1, GPD1L, GPER1, GPX2, GRHL2, GSN, H1-2, H2AC19, H2AC6, H4C3, HLA-DRB3, HMGCS2, HMGN4, HNRNPH1, HNRNPL, HOXA13, HPGD, HSD17B11, HSF1, IBTK, ID1,
ID2, ID4, IFT74, IGFBP3, IGFL1, IHH, IL10RB, IL13RA1, ING2, IQGAP1, IRAK2, IRF1, IRF9, ISG20, ITPRIPL2, KATNBL1, KCNK1, KCNK12, KLF4, KLHDC2, KLHL2, KRT19, KRT8, KRT80, LACTB2,
LASP1, LEPROT, LGALS3, LGALS4, LIMS1, LINC00930, LITAF, LPXN, LRP10, LRRC31, LRRC49, LSM5, LXN, LYPLA1, LYZ, MAP3K5, MARK2, MCUB, MINDY3, MT1G, MTMR6, MTURN, MXD1, MYO10, MYOF,
NDUFA5, NFE2L2, NLK, NMT2, NQO1, NRIP3, NUCKS1, NUDT19, NWD1, OPTN, OXR1, PAPSS2, PERP, PGM2, PGM3, PI3, PIP4P2, PJA2, PLA2G10, PLAAT4, PLEKHA5, PLEKHG3, PLSCR3, POLB, POLD4,
PPDPF, PPP1R15A, PPP3R1, PRAC2, PRPF6, PRR15L, PRRT3, PRSS2, PRSS23, PRSS3, PSCA, PSENEN, PTGER4, PTP4A3, PTPN12, PWAR5, RAB13, RAB2B, RAB31, RAB40B, RAB5A, RALBP1, RAP1B, RAPGEF2, RASD1,
RB1CC1, RBM12B, REG4, RHOC, RHOU, RIOK3, RIPPLY3, RNA18S5, RNA28S5, RNA5S9, RNASEH2B, RNF115, RNU1-3, RNU4-2, RNU5A-1, RNVU1-18, RNY3, RRAS2, RSRP1, RWDD4, S100A6, S100P, SAT1, SBSPON, SC5D,
SCAND1, SCGB1D2, SCGB2A1, SCNN1A, SCUBE2, SDCBP, SEL1L3, SELENOP, SERINC3, SH3BGRL2, SH3PXD2A, SHISA2, SLC24A1, SLC35A5, SLC38A11, SLPI, SLX4IP, SMAD6, SMAD9, SNAP23, SNORA21, SNORA79, SNORD110, SNORD32A, SNORD48,
SNORD88B, SNRPD3, SNX12, SNX4, SORL1, SPHAR, SPINK1, SPRED1, SPTSSB, ST6GALNAC1, SUGT1, SULT1C4, SWAP70, SYT4, TAOK1, TATDN1, TAX1BP1, TBC1D9, TBX3, TFF1, TFF2, TFF3, TGFBRAP1, THOC7, TLE1,
TM4SF1, TMBIM4, TMEM106A, TMEM154, TMEM45B, TMX4, TNFSF10, TPM1, TRNP1, TSPAN1, TSPAN15, TSPAN31, TSPAN5, TSPAN8, TUFT1, TXNDC15, TXNIP, TXNL1, TYMSOS, UBE2E1, UBE2H, UBE2Q2, UGCG, UGDH, UGT1A1,
UGT1A3, UPK3BL1, USP49, VAMP7, VAMP8, VPS35, VPS36, WSB1, YPEL3, YY1, ZC2HC1A, ZFAND2A, ZFP36, ZFP36L1, ZNF121, ZNF148, ZNF432, ZNF615
